Set: Dalfampridine
Species: Homo sapiens
Database: Enrichr library LINCS L1000 Chem Pert Consensus Sigs
Set type: genes differentially expressed after treatment with a drug or compound
Resource: https://maayanlab.cloud/sigcom-lincs/#/Download

Up-regulated or higher (246):
NAT1, KDELR3, LUM, PRDX2, HAT1, SPINK2, RPL36, HS3ST1, HOXC6, RASGRP1, SNRPB, ANXA1, PSMB8, ZEB2, DEPP1, SERPINA3, ESD, HEY1, TCEAL9, EFHD1, CSTA, PEG3, FAM107A, MAPK6, RGS1,
APOC1, SLC26A2, LXN, RNASE1, APOE, GPM6B, PEX3, TFPI, NID2, MYB, NEBL, CD93, SHCBP1, COL6A3, LY96, ACP5, THBS2, MRPL39, CD36, NOTCH3, CSTB, REEP5, EIF5A, LHFPL6, RPA3,
FAM114A1, CHCHD2, DLD, PRKACB, RAP1B, OSR2, SPARC, S100A9, PHLDA1, CCNC, MSN, RDX, HTRA1, SKP1, DLST, SCGB2A1, RNASE6, MX2, CD53, B2M, NME4, CD74, ADAMTS5, MRPS33, TPRKB,
CYCS, SLC39A8, RAB11FIP1, PTX3, CRABP2, IER3IP1, SCYL3, ANGPT1, RPL13, NOTCH1, RAD23B, MAPRE1, LSM6, PDGFRL, LCN2, FCGBP, MGST3, NUSAP1, GPR137B, PAPSS2, DSE, PLPBP, FABP4, HNMT, CD69,
TNC, TPM4, UQCRC2, HIGD1A, ACTA2, SCGB2A2, STAR, SNAI2, HLTF, FN1, CRYBG1, TNFAIP6, HLA-DRB1, KRAS, MDFIC, PDZK1IP1, CCNB1, NDN, GALNT1, GYPC, MS4A4A, CA2, MAP1LC3B, OLFML2B, LPL,
AP1S1, ATP5F1C, CAV2, LYRM1, EIF4EBP1, SRC, QPCT, NUP37, COG5, PCLAF, S100A10, RPS5, VPS35, TUBB2A, KCNE4, CCL20, MPO, TXNDC9, KAT6B, ESR1, PRRC1, SELL, UBE2W, WASHC4, CXCL8,
CCNH, VIM, GOLT1B, CXCL6, PTGER4, MT1E, POPDC3, RBP4, RPL29, RHOBTB3, CD40, GNA15, IL15, PSME1, COX6B1, KRT5, MARCKS, NAE1, CXCL5, MRTFB, NPM3, IKZF1, MYCL, PLAC8, PALLD,
NSA2, TMEM106B, NDUFAB1, PUDP, ANXA10, PBK, AHR, MAP7, SNRPG, CASP7, KRT19, MMP12, OIP5, PSMD10, AQP1, TCN1, ARL2BP, CCDC47, DCK, CXCL12, ADIRF, TOX3, CDC42, CYFIP1, PCOLCE2,
ID4, LSM5, TNFAIP3, PI3, MMD, SRPX, ADA, SPP1, VCAN, IRAK3, TENT5A, HSBP1, S100A8, IGFBP3, STXBP2, MCTP1, NR2F2, SRGN, BBX, ABCG2, TTK, SERPINB2, GJA1, GSTO1, FXYD5,
GATM, ANP32E, PGAM1, NFATC4, ECM2, MIF, WFDC2, RRAGD, SDC2, SLC2A10, WNT5A, BTG3, LSM1, SAT1, APOBEC3B, TSPAN13, DOK5, GNG11, GAS1, CHEK1, PLSCR4

Down-regulated or lower (239):
ABCA2, ABCA3, ABCC4, ACADVL, ACOT7, ADAMTS3, ADAMTSL3, ADGRG1, ADRB2, AGAP1, AGRN, AKT1, ALDH2, AMIGO2, ANK2, ANXA3, ANXA4, AQP3, ARAP2, ARG2, ARGLU1, ARHGEF12, ARID4B, ARNT2, ASL,
ASS1, ATP8A1, AZGP1, BCAM, BEX1, BMP2, BTBD3, C1QL1, C1R, C2CD5, CADM1, CAPRIN2, CBS, CCNL2, CD22, CD72, CD8A, CDA, CDC42EP3, CDH1, CDS1, CHAC1, CHFR, CHKA, CHN2,
CHST2, CLASP1, CLDN4, CLIC3, COL4A5, COL9A2, COL9A3, CRCT1, CSRP1, CYP2E1, DBN1, DDAH1, DDX3Y, DES, DGCR2, DGKD, DHCR24, DHRS1, DLC1, DNAJB6, DTX4, DVL1, E2F2, EFNB2, EGR2,
EIF1AY, EPCAM, EPHA2, EPHB2, EPN2, EPS8L2, ESRP2, EXOC7, EXT1, FASN, FBLN1, FBN2, FGFR2, FHL1, FOXF1, FXYD6, GABBR1, GAS2, GEM, GLS, GNAS, GNMT, GPC3, GPR37, GSE1,
GSTT1, HIP1R, HOPX, HSPA8, HSPH1, ID1, IDE, IGHMBP2, INHBE, ITPR3, KANK1, KCNK3, KDM5D, KLRK1, LAMA5, LBH, LGALS3BP, LIPG, LMO3, LPCAT1, LRP4, LRP8, MAGEA3, MAN2C1, MAPK13,
MEIS1, MGAT4B, MICAL3, MOXD1, MTA1, MTCL1, MYBPC1, MYO10, MYO6, MYRF, NADK, NBEAL2, NECTIN3, NEO1, NPTX1, NR3C1, NUDT9, NUP210, NXN, OBSL1, OGFOD3, OSBPL10, P2RX5, P4HB, PACS2,
PAX5, PCP4, PDZD2, PEG10, PFKL, PGC, PGGHG, PILRB, PLAAT3, PLD3, PLLP, PLXNA1, PLXNA2, POU2AF1, PPP2R5A, PRF1, PRKCQ, PRKCZ, PRSS3, PRSS8, PRUNE2, PTCH1, PTGS2, PTP4A3, PTPN3,
PWWP3A, PXN, RABEP2, RBCK1, RBM34, RBM5, RBM6, RCOR1, REEP1, RELB, RERE, RPS4Y1, RTN1, SCGB1A1, SCNN1A, SETBP1, SFRP1, SFTPB, SFTPC, SFTPD, SH3GLB2, SHMT2, SIRT3, SLC20A1, SLC35E2B,
SLC5A6, SLC7A1, SLC7A5, SLIT2, SLPI, SOX11, SPON2, SPRY4, STK25, STK39, SYBU, SYNM, TAOK3, TARP, TES, TESK1, TGFBR2, TGM2, THBS3, TIMM9, TIPARP, TMEM259, TMT1A, TRAF3, TSC2,
TUBB2B, UPF3A, USP47, USP9Y, VEGFA, VPS51, WDR13, WEE1, WWC3, XCL1, ZBED1, ZMIZ1, ZNF395, ZNF83
